Dicumarol
Homo sapiens, Enrichr library Proteomics Drug Atlas 2023

Set type: proteins whose abundance changes after treatment with a compound
Resource: https://www.nature.com/articles/s41587-022-01539-0

Up-regulated or higher (146):
CENPC FBXO46 RNF141 DNLZ ZNF22 DMD SPHK2 MAN2C1 PEX5 CENPH JRK PIGH ITPR1 TTC3 DEPDC1 PEX2 TCEA3 LINS1 SUCO RPS6KB2 POLR2J RPLP2 SLC35F6 RMI2 SAMD12
CAB39L DAP RPLP1 POLE4 SUPT7L CLTA DOHH ELF4 PRDM10 METTL26 NR1D2 DNAJC22 GRIPAP1 HACD1 MIS12 E2F4 DONSON LRRIQ1 UBE2L6 TYRO3 NENF DHRSX ISOC2 NKAPD1 KDM4C
SQSTM1 NIPA2 HOMEZ ENO1 ARHGAP45 HMCES CDC42EP3 NFYB F3 HEMK2 DCTN2 JPT1 ZNF672 ZNF268 G2E3 PCBD1 MACC1 CBX7 COQ7 MITD1 SLC9D1 BCL2L12 KDM5A GGT1 CCNA1
PDCD2L DENND4A ERN1 LSM3 DNAL4 DAXX ADCY10 ADAM11 COL6A3 GALNT14 LMO7 GAS6 RAD52 FKBPL GEMIN6 PSMG4 HSBP1 POLR2I SYNE4 SNAP91 MCFD2 RPS26 RPE EMC10 VMA21
CNTROB SOX4 DEF8 GRHL1 SPRTN SUMF1 CLTB HIF1A IKBKG GGCX COX11 SRI RGL2 XTBD1 TSEN15 PHACTR2 ZNF407 BPTF H1-3 YAP1 TANK ACD RNF185 CBLC ARAP2
CCDC91 MIEN1 HPCAL4 DDT TOX2 OGFRL1 VPS54 CHCHD4 FBXW4 PCLO COX5A PTMS HBA1 NFE2L1 EXPH5 E2F8 MCRIP1 TRHDE CAMKK1 KCNN4 SGSH

Down-regulated or lower (149):
ADGRL1 ANKRD36C ARHGEF10L ARNT2 ARSD ARSK ATG4C AZGP1 BBS2 BDNF BRD8 CACNB3 CASKIN1 CBX6 CCAR2 CCM2 CDK10 CELSR2 CREBZF CRIP2 DCLK2 DEPDC5 DGKE DMTF1 DNM1L
DUSP14 ENC1 ENO1 ERC2 ERO1B FAT4 FBXL6 FBXO33 FER1L5 FGF2 FN1 FRMD6 GCH1 GID8 GLDC GLI2 GMCL2 GMIP GREB1 H1-0 HLA-F HMGN3 HSPA2 ICAM5 IFNGR1
IFT140 INO80D ITGA7 JMJD4 JRKL KCTD17 KIAA0930 KLC1 KLHL24 KLK6 LANCL3 LARP6 LINGO1 LMF1 MADD MAST3 MAST4 MCM9 MIB2 MIGA2 MINDY2 MLLT3 MNT MRC2 MTFR1L
MYH3 NAP1L1 NDFIP2 NPNT NTSR1 OPA3 OSMR PACRGL PBLD PGM2L1 PITPNC1 PML PPARD PPHLN1 PPM1H PPP1R35 PPP2R3A PRKAB2 PRSS23 PRXL2A PSD3 PTGES PTTG1IP RAB37 RAP1GAP2
RBFOX2 RBKS RBPJL RGPD8 S100A6 SAXO6 SERPINE1 SET SGK3 SIDT2 SIGIRR SIMC1 SLC16A7 SLC25A4 SLC49A4 SNRK SNX15 SOX7 SP110 SPRED2 SPTBN5 SRCIN1 SYBU TCOF1 TDG
TEX15 TLCD4 TM7SF3 TMC4 TMEM38B TMEM64 TMLHE TNFRSF10B TRIAP1 TRIB1 TSC22D2 TSPAN3 TTC13 TTC9C UHMK1 USP53 VWA1 ZBTB41 ZGRF1 ZNF195 ZNF275 ZNF431 ZNF525 ZNF771
